Set: CPC006 LOVO 6H-parthenolide-20.0
Species: Homo sapiens
Database: Enrichr library LINCS L1000 Chem Pert
Set type: genes differentially expressed after treatment with a drug or compound
Resource: https://clue.io/

Up-regulated or higher (53):
ACKR4, ADH5, AGBL5, ALDH4A1, AMPD1, ANK2, APBA1, APPBP2, ARIH1, ATP8A1, B9D2, BMP10, BMP3, C11orf71, C1orf35, CALU, CCDC59, CEP72, COCH, CXCL9, DICER1, EGOT, EN1, ERAP1, FBXL12,
FNBP1, FSHB, FYN, GOLGB1, GULP1, HAX1, HBB, HNRNPA3, HRH3, HSP90B1, IGHM, IL17RC, KCNK15, KHSRP, KLHL21, MEIS3P1, NBR1, NCR3, NOX4, PHGDH, PLAAT1, PRCP, PRKCI, PTK2B, PTPN22,
SLC35A1, SQOR, TCERG1

Down-regulated or lower (81):
ACAA2, ADAMTS7, ADAP1, ADCYAP1, ALDOA, ALX3, ANGEL2, ANKRA2, AP3S2, APOA1, ARID5B, ARPC2, ART3, ASS1, ATP6V1C1, BHLHE40, BICD1, BLMH, CA4, CAPN1, CAPN6, CARMIL1, CCL5, CD3E, CIB2,
CLEC1B, CLPS, CLU, CLUL1, COPS8, COPZ1, CRYZ, CYP2E1, DAXX, DCAF6, DCAF8, DHX9, DNAJB6, DPM2, DPYD, DUSP26, EBP, ESR1, GALE, GATA3, GFAP, GYS1, HDAC6, HEXIM1, HNRNPH2,
HNRNPL, IDUA, IFT122, IFT74, IGHM, IL6ST, KIAA0509, MAPKAPK2, MGRN1, MIA2, NALF2, NOP14-AS1, NUBP2, NUS1P3, OXCT1, PCMT1, PPP1R14B, PROM1, PSMD10, RECK, SKP1, SMC3, SMC4, SMNDC1, STX4,
SUGCT, TBC1D1, TNFRSF21, UBE2J1, VAV3, ZNF862
